Organism: Homo sapiens
Source: Harmonizome dataset LINCS L1000 CMAP CRISPR Knockout Consensus Signatures
Set type: gene perturbation
Association: gene-gene associations by differential expression of gene A following perturbation of gene B
Measurement: gene expression by L1000 assay

Increased expression (249):
COPS7A RARRES1 TCN1 MAGEA3 PLAT IKBKE FXYD3 CXCL8 CHGB TFF1 BMP4 PRAME TFF3 RCAN1 LXN PDZRN3 SFRP1 DES IFI27 SCPEP1 SPRR3 SERPINA3 S100P GREM1 RGCC
STC1 TBX3 DAXX TRIM29 ROBO1 NT5E MX2 C3 IFIT1 NUPR1 PDGFRL TPPP3 ATF3 C1S CFB ADAMTS5 BAMBI CXCL1 LMO2 KRT13 MITF HSPA2 ACTG2 DLK1 MYBPC1
MMP11 GPNMB CXCL5 SLC2A10 CNN1 BASP1 ECM1 NEBL CREB3L1 TCIM COL15A1 SEMA3C TBC1D4 MYO1C MX1 TRIB2 GBP2 HSPH1 GSN DST GAS1 MT1X GNAS SFRP4 RND3
MBOAT7 ISG20 BIK GPRASP1 KLK6 BHLHE41 MT1F ATP6V1D OLFM4 OAS1 DNAJC12 GOLGA8A WSB2 IRS1 MT1G SAT1 GALC SERPINI1 SPOCK1 MUC5B SLC44A4 TPM2 PHLDA1 FGF13 MAF
TPBG PLEKHA5 PPP1R15A MME MEIS1 APOD SH3BGR OSR2 XIC ECM2 MAB21L2 SPATS2L PSCA MSRB2 DUSP10 MVP PI3 CNTN1 OAS2 TNFSF10 FABP4 CLCA4 GUCY2C SYT1 TNFAIP6
CLDN8 FILIP1L MMP12 DRC9 TACSTD2 TNNT1 ZDHHC11 IGF1 RIPK2 GREB1 PDLIM5 GRIA2 SLC24A3 NDRG2 KLK10 RTP4 IL1RN PEG3 EHF LGALS9 CAPN3 ISG15 LOXL2 DCN HSPB1
C1QTNF3 HSPA1A JUNB GALNT12 IPO13 EGR3 FABP5 LDB3 NEU1 S100A14 PLEKHB1 PTK2 RHOBTB3 CXCL12 CD36 MXRA5 IL20RA TBC1D8 CALB1 PPM1H IL1B MT1H BCL2A1 CXCL14 TRPS1
RHCG ARHGEF6 PODXL CD74 PAMR1 TOX3 MAFF ACKR3 LMCD1 SERPINB5 CCL20 MAPK6 UPF3B UCP2 HEY1 CEL CRISP3 TSPYL5 OXA1L ATP6V1H FCGBP ALDH1A1 SNAP25 ESRP1 COG7
HBEGF MYL6B LIMK2 PABPC4 COL4A5 ANK2 ACTA2 DRAM1 PLN IGFBP5 LSM5 ASPN IRF6 LCN2 GPRC5A ETHE1 AKT3 SMARCA2 PLAUR ATP2A2 RALB ACTN2 COL5A2 MT1HL1 SLC2A3
MRPL40 DYNC1I1 LAMA3 SIK1 NAB1 A2M MYL1 KRT81 GDF15 PAN2 ACVR2A PTPRD NDUFB5 GABRP TMPRSS4 TMPRSS2 IRS2 KYNU HERC6 VSNL1 MT2A MARCHF3 MT1E LRIG1

Decreased expression (250):
RPS4Y1 SIRT3 FBXO11 POLR2D EIF1AY APOB DAPK1 PON3 SLC3A1 APOC3 CDCA4 AURKB COL4A3 ARG1 TMSB15A SERPINC1 SORL1 FGG CPS1 CRP APOA2 AUTS2 F2RL1 ELN HELLS
DSP IGFBP1 KDM5D LPCAT1 SC5D IKZF1 CASP2 ORM1 CPB2 ALB APOA1 ARHGAP29 CALCA CYP2C8 FBXO5 DHFR DNAJA3 APOH AHSG C9 CDA ANXA3 DNTT GLO1 SFTPB
HAS2 EIF5A HERPUD1 UGT2B4 C4BPA CES1 PXMP2 BCHE NBPF10 EREG APMAP PIK3R1 C6 SPC25 REEP1 MMP2 FXYD2 GPX3 F9 EHHADH CLIC3 CEP57 KLK5 MBL2 MZB1
CLU HYOU1 SUV39H1 BGN DCK NQO2 FGA HAL PLEKHM1 IQGAP2 SDC1 POLR2L SFTPC SULT2A1 GINS1 GLDC NVL HPR CD320 SFTPA2 ACAT2 ADGRG2 SHCBP1 LDOC1 GNB1
DCXR ACD RHOB DEGS1 GBA1LP GTSE1 JADE3 PON1 PIMREG YEATS4 PDZK1 DBF4 ITGBL1 NPR3 CPB1 DHCR7 ZNF329 ITIH3 GSTA1 EXT1 FGFR1 ELOVL4 FSTL1 GLS KIF18B
PAFAH1B1 PAXIP1 ITPR3 CGA RXRA NEIL3 SLC22A1 ID1 COL1A2 EZR RAD51AP1 HMGB1 SHB DIAPH1 CRLF1 DSC1 OPN3 PDIA3 ZBTB20 TEX30 PPP1CB NSD2 SERPINA7 SUSD5 HP
MGRN1 IMPA2 AMBP FASN SPDL1 CTNNBIP1 NAP1L4 EXOSC10 PRKCZ ADK RAPSN ASGR2 CHEK1 ID4 FCN3 CAMP PLAAT1 VPS72 SPINK2 GZMB FSD1 APOM HPN C7 NDC80
LEPR TBL1X LBR GPR88 TMT1A KRT1 HIP1 NKX2-1 FMO3 SLC37A4 FST RRBP1 SLIT2 AGXT CD8A NOTCH2NLA ATP7A FEN1 KAZN DHDDS CP CYP2E1 CUX2 INSIG1 SLC1A1
MPHOSPH6 TBC1D9B CDO1 SHMT1 DDX3Y HPD ASPM HOPX CFHR4 COBLL1 ATP2A3 ZNF721 HAVCR1 BICC1 LCP1 ZNF544 TPSAB1 FKBP11 MAT2A CALML5 UPB1 F2 FIS1 PXDN ADSL
CEACAM8 DDIT3 VNN1 NPM3 KIF23 SELENOP SERTAD2 BMP2 KIF11 IPO5 BEX1 PRDX2 OIP5 NCAPD3 THAP12 BAX F2R PRRC2A ZNF232 ITIH2 GAL DUSP11 SERPIND1 FAM30A NFIB

Gene list: H4C9
H4 clustered histone 9 (NCBI Entrez Gene Database, 8294)
Link: https://ncbi.nlm.nih.gov/gene/8294
